FOXA1 OE HUMAN GSE49153 CREEDSID GENE 2703 UP
Homo sapiens, ChEA3 benchmark signatures

Content: genes that go up after a single transcription factor is knocked out, knocked down or overexpressed (GEO study)

Genes (285):
GATAD2A, ELOVL6, ASXL2, COPG1, KRTAP19-5, PPP1R17, RRM2, MIR640, EHBP1L1, WBP1L, NRROS, MCM3, CT83, OR7C1, LINC00028, HECTD1, SNORA29, AMELX, RPSA2, GPX3, TGDS, POLA1, SLC4A11, SLC19A1, PERP,
NOC2L, DCAF17, NAGA, AP2A2, ABCC4, PRUNE2, GSX2, HRH3, TMEM81, EFNB3, PWWP2A, CARD9, GPR37L1, TBC1D4, XPO1, SNAI1, FLNC, NCAPD3, FASTKD4, AP1G1, MCCC2, MAF1, FBRSL1, TBC1D17, ITGA8,
VANGL1, TERC, FAM171B, MIR568, CYP46A1, MIR374A, ICAM5, FGD4, AGXT2, RCC1, ILF3, EIF4B, NUDT12, GXYLT1, NCOA2, TMCO5A, PITX3, MIR129-1, POLR2B, GRHL2, RBM44, MFHAS1, TAAR5, ZNF574, SV2A,
DNAJC5, ITGA7, SCARNA8, TP53, KRTAP6-3, HOXC12, USF1, MIR614, NEK9, CEBPA, TENT2, GTF3C3, TOP2B, HMGCS2, ZNF761, SCGB1D1, ARHGAP19, SUPT16H, DZANK1, TMEM63B, KLHL24, SLC2A13, TM4SF1, LINC00968, GOLPH3,
MUSK, HECW2, CDC42SE1, PABPN1L, COPG2, SNORD37, PRSS56, STEAP4, IRF2BPL, LRCH1, POU4F1, THRAP3, MIR653, SUDS3, SATB2, ZNF354B, RB1, WFIKKN2, USP29, SMIM10, INTS3, LINC00896, MAP3K14, SUFU, CCL7,
TTTY19, TRIM52, CLPS, HSP90AB1, EIF3CL, PPP4R2, BAGE2, MIR542, ATAD2B, ZPLD1, STAT3, MAP1LC3BP1, ABCA13, EXOSC8, ABCD3, LINC01023, PIP4P1, GK2, DOCK9, UBA1, ARSF, CCDC71, RENBP, OR6K6, SPATA33,
MIR27A, SLC35G4, RBP4, SLC18A3, HMGCS1, CCDC97, SLC5A5, MORN4, ADCYAP1R1, TJP1, ACADL, CCNF, HES6, FBXO39, SOX9, ZNF707, NOMO3, CFHR2, SLC4A2, EFNB2, SNORA59B, MYBPHL, PLAC4, MIR1269A, IARS2,
AP1S1, TBL1XR1, SAMHD1, CT47A11, TAS2R50, USP10, ZDHHC3, MIR548I4, RRP1B, PITRM1, WNT6, RANBP9, ZNRF2P1, RGPD8, IQSEC1, LIPH, RNASE3, LMNB1, PCSK2, FTMT, ADAM18, STT3A, CCK, AFG2B, SLC52A1,
MIR9-3, OR4N2, EFNA5, GEMIN4, LUZP4, POU2AF3, OACYLP, CDON, GPR12, PDAP1, AARD, NDUFB2-AS1, MSL1, PHLPP1, MIR567, SNORD93, ZNF862, XRCC6P5, RGS4, MBOAT4, ANLN, FADS2, INPP1, OR2Y1, MAPK11,
IQCF3, AADACL2, PLEKHH1, OLIG3, PABPN1, DGKG, ZNF683, SLC49A3, CSPG5, BORA, NUDT19, ASXL3, TMED2, KRT75, SBK2, PPP3R1, COL22A1, ODAD3, GSR, ZNF24, RAB1B, MOB1B, MIR139, CCDC142, TMEM119,
MIR7-3, MIR1278, SCARB1, HSPE1, GALNT10, ADAM9, OR51G1, ADAMTS1, MLLT6, THOC6, CHRDL2, DCAF4L2, SLC32A1, MS4A10, SRSF1, WEE2, LCN2, PEDS1-UBE2V1, HNRNPA1P33, CACNG1, SCN10A, GNG12, SYT3, SLC7A14, SKA1,
SERPINB12, RPA4, ZNF311, NDC1, BMP10, MIR452, MIR155HG, SRD5A2, OR7G3, UCN2
